LJP005 MDAMB231 3H-NVP-AUY922-10
Homo sapiens, Enrichr library LINCS L1000 Chem Pert

Set type: genes differentially expressed after treatment with a drug or compound
Resource: https://clue.io/

Up-regulated or higher (67):
ABCG1 AGR2 ALDH1A1 AQP3 ARHGEF2 BAG3 BHLHE40 CADM1 CALR CD52 CDK2AP2 CENPE CFD CHAC1 COCH CRELD2 DDIT3 DDIT4 DLK1 DNAJB1 DNAJB9 EDEM1 EFEMP1 EIF5A EYA2
GSTA1 H2BC8 HERC6 HSP90B1 HSPA1A HSPA5 HSPA6 HSPA8 HSPH1 HYOU1 ID1 IFI27 IFI44L IFIT1 JCHAIN KRT7 KRT81 LIMCH1 LPL LYZ MANF MX1 MXRA7 NEBL NEDD9
NFATC3 OAS1 OAS2 PCDH9 PDIA4 PPP3CA RAD9A RPL38 RPS11 S100P SAT1 SCGB2A1 SDF2L1 TPD52L1 UPK1B USP18 XBP1

Down-regulated or lower (31):
ADRB2, AOC1, ASS1, BMP4, CDK5R1, CTTN, DDX3Y, EIF5A, EIF5B, FOSL1, FZD7, HES1, IER3, IL13RA2, ITGA4, JUN, NPDC1, NREP, NUP88, PI3, SEPTIN10, SHOX2, SLC16A3, SOX11, STC1,
STON1, TIPARP, TMEM158, UBXN4, VSNL1, ZSCAN18
